Gene set: NHD13 Myelodysplastic syndrome stem cells Overexpression GSE76840
Species: Mus musculus
Database: Enrichr library RNA-Seq Disease Gene and Drug Signatures from GEO
Study: GSE76840
Set type: genes differentially expressed between conditions of a GEO RNA-seq study
Resource: http://www.ncbi.nlm.nih.gov/geo/

Up-regulated or higher (498):
Clec2m, Bkgd, Dglucy, Aagab, AB124611, Abcd1, Abracl, AC125149, AC149090, Acox3, Actb, Actr2, Actr3, Adipor2, Adk, Ak2, Ak6, Akr1a1, Alas1, Aldh2, Aldoa, Amd1, Angptl2, Ankle2, Ankrd13a,
Anxa1, Anxa6, Ap3s1, Apobec3, Apoe, Arcn1, Arhgap17, Arhgap45, Arl6ip1, Arpc1b, Arpc2, Arpc3, Arpc4, Arpc5, Asah1, Atf6b, Atp6ap1, Atp6ap2, Atp6v0c, Atxn1, Azin1, B2m, B3gnt5, BC035044, BC064078,
Bcl2l14, Bin1, Bin2, Bloc1s2, Bphl, Bpifc, Btk, Bzw1, C3, Cacna1b, Calm1, Calr, Camkv, Capza2, Capzb, Casp1, Casp8, Cat, Ccl3, Ccl9, Cd300a, Cd300lb, Cd52, Cd53, Cd6,
Cd68, Cd74, Cd79a, Cd79b, Cd82, Cd84, Cdk19, Cdv3, Cep85, Cfl1, Cfp, Chchd10, Chd9, Clec12a, Clic1, Clta, Cltc, Cmah, Cmtm7, Cnn2, Cnn3, Coro1a, Coro7, Cox7a2l, Cp,
Cpsf2, Creg1, Csf1r, Csf2rb, Csf2rb2, Csf3r, Cst3, Ctnna1, Ctsa, Ctsc, Ctsd, Ctsh, Ctss, Ctsz, Cuedc1, Cxcr2, Cyba, Cyth4, Nopchap1, Dach2, Dap, Ddah2, Ddi2, Ddost, Deptor,
Dhrs3, Dhx40, Dnajc7, Dnmt3a, Dpf3, Dpm1, Dstn, Dtx3l, Dusp6, Eef1a1, Eef2, Eef2k, Egfl7, Eif2s3y, Eif4a1, Eif4e3, Eif4h, Eps8, Epsti1, Erbb3, Erp29, Etv6, F13a1, Fam107b, Farsa,
Fbp1, Fcer2a, Fes, Fgd2, Fgf13, Ftl1, Fut8, Fxyd5, Gapdh, Gbp3, Gdi2, Gem, Gfod1, Git2, Glipr1, Glrx, Gltp, Gm10443, Gm12191, Gm12918, Gm14303, GM15662, Rpl35rt, Gm2a, Gm4332,
Gm7536, Gm9843, Gmfg, Gna15, Gorasp2, Gpd1l, Gpr160, Gpr171, Gpx1, Gria3, Grk2, Gusb, H2-D1, H2-M3, H2bc4, H3f3a, Haao, Hexa, Hhex, Hipk3, Hk3, H13, Hmga1, Hmgxb4, Hoxa7,
Hprt1, Hpse, Hspa2, Hvcn1, Id2, Idh1, Idh2, Ifnar2, Ifngr2, Igf1r, Ighm, Igsf6, Ikbkb, Ikzf2, Il12a, Il16, Il4ra, Il6ra, Ing3, Inip, Irag2, Irf2bp2, Irf8, Irgm1, Itgam,
Itm2b, Jak1, Kctd20, Kdm5b, Klhl32, Kpna2, Lamp2, Lasp1, Lat2, Lbp, Lcp1, Ldhb, Lgals1, Lgals9, Limd2, Litaf, Lmo4, Lrch4, Lsm12, Lsp1, Ly6c2, Ly6e, Ly6a, Ly86, Lyl1,
Lyn, Lyst, Lyz2, Macroh2a1, Man1a, Man2b1, Map3k1, Mapkapk3, Mapre2, Marcks, Mars2, Mbnl1, Mc5r, Me3, Mecom, Mefv, Tmt1a, Mgat1, Mgst1, Mgst2, Miga1, Milr1, Mlec, Mlkl, Mmp11,
Mpo, Ms4a6c, Msn, Msra, Mtpn, Myl10, Myl12b, Napsa, Nav2, Ncf1, Ncf2, Ncf4, Ncoa4, Ncstn, Nfe2, Nfkb1, Ninj1, Nop53, Npc2, Nrg4, Nrros, Nsg2, Nxpe5, Oas1a, Oas1g,
Ostf1, Otulinl, P2rx4, P2rx7, P4hb, Pabpc1, Pacsin2, Padi2, Padi4, Pak1, Parp8, Parvg, Pax5, Pde2a, Pdia3, Pdia4, Pdia6, Pecam1, Pepd, Pfn1, Pgk1, Gpi1, Pik3cg, Pim1, Pim2,
Pkig, Pkm, Plac8, Plcg2, Pld4, Plekha2, Plppr3, Plxnd1, Pnp, Pnp2, Polb, Pou2f2, Ppfia4, Ppil1, Ppp1cb, Ppp1r18, Ppp2r3c, Prdx5, Prkcd, Prr13, Prss57, Prtn3, Psap, Psma5, Psmd13,
Psmd4, Psme1, Psme2, Ptafr, Ptbp3, Ptma, Ptpn6, Pxk, Pxylp1, Pycard, Pygl, Rab27a, Rab31, Rab38, Rac2, Rasgrp2, Rassf2, Rbm3, Rgs10, Ric8a, Rin3, Rnmt, Rp2, Rpl10, Rpl10-ps1,
Rpl10-ps3, Rpl13, Rpl23a, Rpl32, Rpl35, Rpl36, Rpl37rt, Rpl4, Rpl41, Rpl8, Rpl9, Rplp0, Rplp2, Rps11, Rps15a, Rps17, Rps19, Rps2, Rps20, Rps23-ps1, Rps24, Rps25, Rps26, Rps27, Rps28,
Rps29, Rps3, Rps5, Rps6, Rps6-ps4, Rps7, Rps9, Rpsa, Rsl24d1, Rtl5, Sae1, Sash3, Satb1, Scd2, Sdcbp, Selp, Sema4d, Serinc3, Serp1, Sgk3, Sh2d5, Sh3bgrl3, Siglecg, Sinhcaf, Skap2,
Slc25a5, Slc35b4, Slc38a10, Slc4a8, Snx2, Snx4, Sorl1, Sox4, Sp100, Spcs2, Spi1, Spns3, Srp68, Srpk2, Ssbp2, Ssr1, St8sia4, Stat1, Stxbp2, Sub1, Swap70, Sypl1, Tagap, Taldo1, Taok3,
Tapbp, Tbc1d5, Tdrd9, Tec, Tent5a, Tes, Tfec, Tgfbi, Thada, Thsd1, Tifab, Tkt, Tmed10, Tmed3, Tmed9, Tmem176b, Tmsb10, Tmsb4x, Tnfaip8, Tnfrsf13b, Tpd52, Tpm4, Trappc5, Trf, Trim30a,
Trim34a, Trim5, Tuba1a, Tubb5, Txndc16, Tyrobp, Uba7, Ugt1a7c, Uimc1, Unc93b1, Vamp8, Vcp, Vezf1, Vps26a, Wasf2, Wdr1, Wsb1, Xpc, Ywhag, Ywhaq, Zdhhc20, Zeb2, Zfp706

Down-regulated or lower (497):
Ltap1, Scart2, Abcc1, Abce1, Abcg2, Abi2, Acat1, Actg1, Add1, Adgrg1, Adgrg3, Adgrl4, Ado, Akap13, Akr1b1, Ampd2, Anapc1, Angpt1, Ankrd11, Ankrd17, Ap2m1, Aqp9, Arf4, Arglu1, Arhgap15,
Arid1a, Art4, Ascc3, Ash1l, Ass1, Atad2, Atf7ip, Atp5f1a, Atp5f1b, Atrx, Bace1, Bclaf1, Birc6, Brd8, Bzw2, C2cd5, Calcrl, Calu, Capza1, Casq2, Cavin1, Cavin2, Cbx3, Cbx5, Ccnd2,
Ccnt2, Cct5, Cct7, Cct8, Cd164, Cd24a, Cd34, Cd47, Cd81, Cdc7, Cdca7, Cdk6, Celf2, Cers2, Cggbp1, Chd2, Ckap5, Clca3a1, Clk1, Clk4, Clu, Cnbp, Cnot1, Coq8a, Crebbp,
Crot, Csde1, Cse1l, Csgalnact1, Ctdspl2, Ctla2a, Cyfip2, Cytip, Dapp1, Dars1, Dcun1d1, Ddb1, Ddx1, Ddx3y, Ddx5, Dgkz, Dido1, Dnaja1, Dnmt1, Dntt, Dock2, Dok2, Dpf2, Dpysl2, Dst,
Dtl, Dusp3, Efcab14, Efr3a, Ehd3, Eif1, Eif2s3x, Eif4a2, Eif4e, Eif5a, Elmo1, Elp2, Enpp5, Eprs1, Erdr1x, Esam, Etfb, Etnk1, Ets1, Exoc6b, Eya1, F11r, F2r, Fchsd2, Fermt3,
Fgd4, Fignl1, Flt3, Fnbp4, Fos, Foxp1, Frrs1, Fto, Fubp1, Galk2, Gbp7, Gcnt2, Gdi1, Gfi1b, Ghitm, Gimap3, Gimap4, Gimap6, Gimap9, Gm15500, Gm17131, Gm17132, Ubb-ps, Gm21092, Gm29013,
Gm29216, Gvin2, Gm42669, Gm42785, Gm42927, Gvin-ps6, Fsip2l, Gvin4, Gmps, Gnai3, Gnb1, Gnb4, Got2, Gpd2, Grb10, Gsdme, Gsk3b, Gstm1, Gtf2a1, Gvin1, H2-DMa, H2-K1, H2-Ob, H2-Q6, H2-Q7,
H2az1, H3f3b, Herc1, Hjurp, Hlf, Hmgb1, Hmgb3, Hnrnpa2b1, Hnrnpc, Hnrnph1, Hnrnpk, Hnrnpr, Hnrnpu, Homer1, Hp1bp3, Hsd3b7, Hsp90aa1, Hspa8, Hspa9, Hspd1, Huwe1, Ica1, Ifi203, Ifi27, Ifitm1,
Ift80, Il11ra1, Il18r1, Il2rg, Ilf3, Immt, Impact, Impdh2, Ipo11, Ipo5, Ipo9, Iqcb1, Iqgap1, Iqgap2, Itga2b, Itgb1, Ivns1abp, Jpt2, Kdm5a, Kit, Klf10, Klf13, Klhl4, Klhl6, Kmt2a,
Kmt2c, Kmt2d, Krit1, Ktn1, Laptm4a, Laptm5, Lars2, Lat, Lck, Lcp2, Ldha, Lims1, Lmo2, Lnpep, Lrba, Lta4h, Luc7l2, Macf1, Maged1, Map1lc3b, Matr3, Mcm4, Mcm6, Mdm4, Mdn1,
Med12l, Mef2c, Meis1, Mga, Mki67, Mkln1, Mllt3, Mmrn1, Mndal, Mpl, Msi2, mt-Atp6, mt-Atp8, mt-Co1, mt-Co2, mt-Co3, mt-Cytb, mt-Nd1, mt-Nd2, mt-Nd4, mt-Nd5, Mtor, Muc13, Myb, Mycbp2,
Mycn, Myct1, Mysm1, Mzt1, N4bp2, Nap1l1, Ncapd3, Ncapg, Ncor1, Ndrg3, Nedd4, Neo1, Nfia, Nfx1, Ngly1, Nipsnap2, Nktr, Nmt2, Noct, Nop56, Nop58, Notch2, Npm1, Ca2, Nrip1,
Nsd1, Nsmaf, Nt5c3, Nucleolin, Nudt5, Nup85, Nupr1, Ogt, Oxct1, P2ry14, Paics, Paip2, Pak2, Pan3, Pbx1, Pck2, Pcna, Pcnp, Pdcd4, Pdha1, Pds5a, Pds5b, Pf4, Pfas, Pgrmc1,
Phf6, Phip, Pign, Pitpnc1, Pitrm1, Pla2g4a, Plec, Plek, Plekhb2, Plscr1, Plxnc1, Pnisr, Pola1, Ppia, Ppid, Ppm1h, Ppp1r16b, Ppp2r5a, Prc1, Prim1, Prim2, Prkacb, Prkar1a, Prpf39, Prpf8,
Prps2, Prrc2c, Ptges3, Ptgs1, Ptp4a2, Ptpn7, Ptprc, Pttg1ip, Pum1, R3hdm1, Rab11a, Rab37, Rab8b, Rad18, Ran, Rasa3, Rbbp4, Rbm25, Rbm39, Rbm5, Rfc1, Rgs1, Rgs18, Rif1, Rlim,
Rpl14, Rpl3, Rpl30, Rpl7, Rpl7l1, Rps18, Rps3a1, Rrm1, Rsrp1, Samd9l, Samsn1, Saraf, Sbno1, Seh1l, Selenop, Sell, Serbp1, Serpina3g, Serpinb1a, Set, Setd2, Sf3b1, Sf3b3, Shisa5, Skp1,
Slbp, Slc14a1, Slc18a2, Slc25a36, Slc2a3, Slc38a6, Slco3a1, Smc1a, Smc4, Smg1, Snrpb, Sod1, Sord, Sox6, Spcs3, Sppl2a, Sptbn1, Srek1, Srgn, Srpk1, Srrm1, Srrm2, Srsf11, Srsf2, Srsf3,
Srsf5, Srsf7, Ssr3, Ssrp1, Stag1, Stap1, Stat4, Stip1, Stmn1, Stxbp4, Suclg2, Sumo2, Supt16, Supt20, Tcf4, Tcf7, Tcp1, Trgc2, Tespa1, Tfr2, Tgtp1, Tgtp2, Themis, Thoc2, Tie1,
Tmem72, Tmod3, Top2a, Tpm3, Tra2b, Trap1, Trbc1, Trpm7, Trrap, Tsc22d1, Tsc22d3, Tspan13, Tspan14, Tspan32, Tspan4, Tuba1b, Txnip, Tyms, U2surp, Uba1, Ubap2l, Ubb, Ubc, Ube3a, Umps,
Usp37, Utrn, Vdac1, Vwf, Wdhd1, Wdr77, Wnk1, Xpo1, Yme1l1, Ywhae, Ywhaz, Zbtb20, Zbtb38, Zc3h11a, Zc3h7a, Zcchc7, Zfp141, Zfp207, Zfp773, Zfr, Zfp638, Zwint
